PHGDH
Homo sapiens, Harmonizome dataset LINCS L1000 CMAP CRISPR Knockout Consensus Signatures

phosphoglycerate dehydrogenase. This gene encodes the enzyme which is involved in the early steps of L-serine synthesis in animal cells. L-serine is required for D-serine and other amino acid synthesis. The enzyme requires NAD/NADH as a cofactor and forms homotetramers for activity. Mutations in this gene have been found in a family with congenital microcephaly, psychomotor retardation and other symptoms. Multiple alternatively spliced transcript variants have been found, however the full-length nature of most are not known. [provided by RefSeq, Aug 2011] (NCBI Entrez Gene Database, 26227)

Link: https://ncbi.nlm.nih.gov/gene/26227
Set type: gene perturbation
Association: gene-gene associations by differential expression of gene A following perturbation of gene B
Measurement: gene expression by L1000 assay

Increased expression (249):
AMIGO2, MAP7, CXCL9, SCGB1D2, CCL19, SCGB2A2, ADAMDEC1, CXCL11, GALNT7, FABP4, GNG11, CXCL10, TOX3, SCGB2A1, NT5E, ESR1, ADAM9, SERPINE2, TGM2, CD163, SERPINF1, PDLIM3, TBC1D9, CD14, CXCL13,
NRIP1, CLU, C1QB, NR3C1, HHEX, CAV2, SLC24A3, COL15A1, SRGN, PLXNC1, CLIC2, C1QA, IDO1, APOD, CARD10, KANK1, JCHAIN, CXCR4, SLC37A4, ERMP1, MFAP5, HMG20B, AQP1, MEIS2, CFD,
SYNM, MCUB, KRT23, CKS2, JAG1, LYZ, ACKR1, GNA11, ADCY9, COL4A5, MAF, NRCAM, PMP22, XCL1, PHACTR2, CSF2RB, METRN, IRS1, PRG2, CCL5, SUB1, SLC4A2, GREM1, SEMA3C, PERP,
TPSAB1, RBPMS, APMAP, PBX1, RGS13, DKFZP586I1420, CAMK2N1, AHSP, EFNB2, TMEM158, ATMIN, TFPI2, VAMP1, ARNT2, TGFB1I1, SLC25A13, GZMA, IARS2, LY75, DNMT1, GRIA2, H1-2, WASL, TLK2, FTH1,
CST7, CDC20, TSPAN12, GZMK, IL18, SLC27A6, CCDC92, PLA2G7, ABCC10, PTGER4, TESK1, ENTPD4, ADARB1, TRIM37, HLA-DQA1, XK, MYOF, CCL8, ZBTB38, RAI2, PCLAF, TIMM13, SH3BGRL, RPIA, HOXB2,
MS4A4A, RIN2, PLN, EFR3A, SLC38A1, LUM, NBEA, TNFRSF17, CPA3, PLPP2, PLCB4, HACD1, NPTN, CD36, VEGFC, S100A8, BAD, CPS1, TFEC, VLDLR, QPCT, MS4A6A, STXBP2, PAX5, ASPN,
AKAP1, NUAK1, TYROBP, PLEKHF2, AKR1C3, NKG7, ACTG2, GUSB, MINPP1, DES, COG7, APPBP2, TNS3, UBE3C, TMEM106B, KCNMB1, ABCB1, FAM3C, MTCL1, PNPLA6, LAMB1, CAVIN1, TSPAN4, MACROD1, HNMT,
BASP1, C3, PLXND1, ATP6V1D, REV3L, TUBB6, KIF20A, PLXNA1, PCF11, CADM1, GALNT11, RNF6, ZKSCAN1, IGF1, DYNLL1, EOGT, PTPN3, CELSR1, ZZEF1, DEPTOR, SEC24A, PCK1, VCAM1, RRM2, WWTR1,
SEC23A, PCNA, SORBS1, TFR2, HDHD5, MBL2, BCL2L1, UTP18, HGSNAT, PFDN4, CAV1, ENPP1, KCTD12, PEG10, SLC29A1, LEPR, FNDC3B, PLEKHM1, USP32P2, CDC34, MITF, GATA2, UCP2, HMBS, ZNF512B,
MGAT2, PRKAR1A, TBC1D30, MYO1D, DEGS1, APLP2, SFRP4, MED23, SLC25A4, CDK13, DUSP3, ATP5MF, NAA40, TRPS1, MATN2, KYNU, H2AC8, GRB7, ZEB1, NR2F1, MTUS1, GZMB, PDCD6, ELAC2

Decreased expression (250):
PHGDH, ASS1, PSAT1, CXCL8, UCHL1, TSPAN8, BEX1, IFITM1, MT1E, MAL, PI3, IFI44, BTG3, IFI44L, S100A2, IFITM2, SPINK1, CXADR, PELI1, PITX3, MT1H, BCAT1, IFITM3, MX1, TAGLN2,
TCN1, MT1G, SIRT3, MME, TUBB2B, NPTX2, SLC4A4, CLDN10, ADD3, ATF3, TNIP1, MT1F, SARS1, SPINK5, KRT5, ECM1, IFI6, MUC5AC, NSG1, LCN2, IL1RN, IGFBP5, FAR2, EIF1AY, WFDC2,
TSPAN1, DHCR24, LRP4, FOLR1, GSTA4, SCNN1A, JPT1, NREP, TYRP1, TMSB15A, MT2A, FAM171A1, MT1HL1, TMEM45A, COL9A3, PGGHG, HNRNPA0, ENO1, CBS, EIF5, CTSE, AOC1, OLFML3, OXA1L, HEATR1,
EGR3, RAB4A, OPHN1, LY6D, CRELD2, SPRR2B, EMP2, GSTM3, PPP1R3C, ME2, SH3BGRL3, CHAC1, FRS2, ITM2C, ASNS, TCTN2, MAST4, LYPD1, BEX4, MAP4K4, ANXA11, KLF6, ATF4, GOLT1B, CCL20,
BEX3, INHBA, PDIA3, GSTP1, RBBP4, SLPI, FAM111A, MT1X, IFI27, AKIRIN1, BBOX1, CASP2, LGALSL, SH3BGR, IVNS1ABP, CIT, AP1S1, MECOM, IER3, CSTB, WLS, S100A7, MOXD1, ASCL1, ABI2,
SLC16A1, U2AF1, SPRR1A, CYP4B1, XBP1, ALDH2, ATP1A1, EMP1, S100A10, OAS1, EIF3K, DOK5, MCL1, CDH1, FAM107A, AK4, ATP10B, STK24, CNN3, RHOC, GLO1, OGA, AK2, USP46, CGGBP1,
GPI, EXOC5, TP53I3, NUDT9, KRT1, UBE2E1, TFDP2, DLST, REG1A, SNX11, NFATC3, HSPA1A, SMCO4, RNF144A, PDZK1IP1, PLP1, RGS4, RNASET2, DHRS9, RCBTB2, CRISPLD2, PGD, SPRR1B, CAPRIN1, SET,
PER1, DNAJA1, ZMAT3, TMT1A, MCUR1, AHNAK, THY1, STEAP1, BAX, OAS2, BAALC, RPS6KA2, SLC7A11, ARPP19, DDIT3, MFAP4, RANBP9, SP110, ADGRG2, TLR4, GSPT2, AGTR1, TMED9, SH3GLB1, FMOD,
KLK5, SPRR3, WASF2, ERAP2, ISG15, ETNPPL, CRCT1, ADGRG1, CEPT1, MLF1, GPM6B, LPIN1, CCK, ANXA2P2, CTBS, PCBP1, CDC42, FBL, PCOLCE, P3H2, CSRP3, PXDN, CD55, TRIM22, PMAIP1,
RRAS2, LTA4H, BST2, DCUN1D4, MPZ, CRNN, YARS1, GNAI1, WAC, SUMO3, GNG5, CRABP2, UBE2E3, PRSS3, CDKN1A, DSG1, FOXG1, IL1R2, CLDND1, NDC1, PELI2, NMRK1, RAP1B, DEFB4A, MKNK2
